# Entrectinib_SNU-423

Organism: Homo sapiens
Source: Harmonizome dataset Tahoe Therapeutics Tahoe 100M Perturbation Atlas
Set type: drug perturbation
Association: gene-drug perturbation associations by differential expression of gene following drug perturbation
Measurement: gene expression by RNA-seq

Entrectinib perturbation in SNU-423 cell line (Tahoe Therapeutics)

Increased expression (100):
SCD, FTH1, MYH9, FN1, SFTPA2, SOD2, GBE1, NAMPT, DST, INSIG1, BICC1, COL8A1, ELL2, SPTBN1, CENPF, SPAG9, MSN, EIF4H, PPIA, FNIP1, KCNMA1, MYOF, FLNA, PHF3, LDLR,
HSP90AB1, NAV2, DSCAM, HIF1A, STARD4, JMJD1C, ZMIZ1, ANLN, NGLY1, EEF1A1, MKI67, CYP51A1, RPL3, LAMP2, ACSL3, EZR, MXI1, ZNF292, TNIP1, ARL6IP1, TOP2A, ELOVL5, EPB41, USP9X, ATP13A3,
ANKRD28, ERRFI1, OPTN, ITPR3, PDE10A, HMGCS1, DYNC1H1, RB1CC1, RND3, BNIP3L, SDC4, LCOR, TPX2, PIK3C2A, KYNU, EIF4B, GAS2L3, CLTC, LRRC7, HUWE1, SLC41A2, IDI1, FAM219A, PABPC1, CTNNB1,
ESYT2, HIVEP2, MSMO1, SYNE2, KLHL24, ARFGEF3, ZHX2, CALM2, ANKRD36, ARRDC3, DPYSL2, SREBF2, ACSS2, RLIM, SRRM2, PER3, CDK19, ZNF608, ARHGAP21, ZFYVE16, KPNA2, SEC23A, NDE1, RASEF, LONRF3

Decreased expression (100):
- VIM (vimentin)
- GAPDH (glyceraldehyde-3-phosphate dehydrogenase)
- HLA-B (major histocompatibility complex, class I, B)
- TMSB10 (thymosin beta 10)
- MARCKS (myristoylated alanine rich protein kinase C substrate)
- FTL (ferritin light chain)
- MT2A (metallothionein 2A)
- RPS6 (ribosomal protein S6)
- GLIS3 (GLIS family zinc finger 3)
- IER3 (immediate early response 3)
- B2M (beta-2-microglobulin)
- TPT1 (tumor protein, translationally-controlled 1)
- SPARC (secreted protein acidic and cysteine rich)
- RPL23 (ribosomal protein L23)
- RPL35A (ribosomal protein L35a)
- RPLP1 (ribosomal protein lateral stalk subunit P1)
- IQCJ-SCHIP1 (IQCJ-SCHIP1 readthrough)
- RPS24 (ribosomal protein S24)
- HLA-A (major histocompatibility complex, class I, A)
- LDHA (lactate dehydrogenase A)
- AKAP12 (A-kinase anchoring protein 12)
- RPS12 (ribosomal protein S12)
- RPS8 (ribosomal protein S8)
- RPLP2 (ribosomal protein lateral stalk subunit P2)
- CDH13 (cadherin 13)
- RPS19 (ribosomal protein S19)
- FRMD4A (FERM domain containing 4A)
- ENO1 (enolase 1)
- RPL37A (ribosomal protein L37a)
- HMGA2 (high mobility group AT-hook 2)
- RPS13 (ribosomal protein S13)
- CD44 (CD44 molecule (IN blood group))
- RPS23 (ribosomal protein S23)
- RPS21 (ribosomal protein S21)
- COL1A2 (collagen type I alpha 2 chain)
- PTMA (prothymosin alpha)
- SERPINE1 (serpin family E member 1)
- IFITM3 (interferon induced transmembrane protein 3)
- PKM (pyruvate kinase M1/2)
- ACTG1 (actin gamma 1)
- RPL19 (ribosomal protein L19)
- RPL9 (ribosomal protein L9)
- RPS4X (ribosomal protein S4 X-linked)
- RPL11 (ribosomal protein L11)
- EXT1 (exostosin glycosyltransferase 1)
- IFI6 (interferon alpha inducible protein 6)
- S100A9 (S100 calcium binding protein A9)
- RPLP0 (ribosomal protein lateral stalk subunit P0)
- RPS3 (ribosomal protein S3)
- WSB1 (WD repeat and SOCS box containing 1)
- IGFBP3 (insulin like growth factor binding protein 3)
- RPL26 (ribosomal protein L26)
- CALR (calreticulin)
- EIF1 (eukaryotic translation initiation factor 1)
- RPL36 (ribosomal protein L36)
- RPS25 (ribosomal protein S25)
- BASP1 (brain abundant membrane attached signal protein 1)
- PNRC1 (proline rich nuclear receptor coactivator 1)
- RPL36A (ribosomal protein L36a)
- CTSD (cathepsin D)
- RPL12 (ribosomal protein L12)
- RPL31 (ribosomal protein L31)
- BTG1 (BTG anti-proliferation factor 1)
- RPL27A (ribosomal protein L27a)
- RPL7A (ribosomal protein L7a)
- ASPH (aspartate beta-hydroxylase)
- RPS27A (ribosomal protein S27a)
- AGAP1 (ArfGAP with GTPase domain, ankyrin repeat and PH domain 1)
- RPL5 (ribosomal protein L5)
- IFI16 (interferon gamma inducible protein 16)
- HSP90AA1 (heat shock protein 90 alpha family class A member 1)
- PGK1 (phosphoglycerate kinase 1)
- RPS10 (ribosomal protein S10)
- TXNIP (thioredoxin interacting protein)
- SFRP1 (secreted frizzled related protein 1)
- IFITM1 (interferon induced transmembrane protein 1)
- NAV1 (neuron navigator 1)
- GNAS (GNAS complex locus)
- RPL35 (ribosomal protein L35)
- RPL37 (ribosomal protein L37)
- ANXA2 (annexin A2)
- ZMYND8 (zinc finger MYND-type containing 8)
- PLIN2 (perilipin 2)
- ENO2 (enolase 2)
- PAPPA (pappalysin 1)
- COL1A1 (collagen type I alpha 1 chain)
- ARL4C (ARF like GTPase 4C)
- HSP90B1 (heat shock protein 90 beta family member 1)
- P4HA2 (prolyl 4-hydroxylase subunit alpha 2)
- RPL34 (ribosomal protein L34)
- HMGA1 (high mobility group AT-hook 1)
- ADM (adrenomedullin)
- TENM2 (teneurin transmembrane protein 2)
- NAP1L1 (nucleosome assembly protein 1 like 1)
- RPL38 (ribosomal protein L38)
- VDAC1 (voltage dependent anion channel 1)
- ITGA3 (integrin subunit alpha 3)
- RPL39 (ribosomal protein L39)
- KPNB1 (karyopherin subunit beta 1)
- TPM4 (tropomyosin 4)
